CPC006 THP1 6H-le 135-20.0
Homo sapiens, Enrichr library LINCS L1000 Chem Pert

Set type: genes differentially expressed after treatment with a drug or compound
Resource: https://clue.io/

Up-regulated or higher (87):
- ABCF2 (ATP binding cassette subfamily F member 2)
- ACAT2 (acetyl-CoA acetyltransferase 2)
- ACTG1 (actin gamma 1)
- ADCY2 (adenylate cyclase 2)
- ADD3 (adducin 3)
- ADH5 (alcohol dehydrogenase 5 (class III), chi polypeptide)
- AGO1 (argonaute RISC component 1)
- ANKRD26 (ankyrin repeat domain 26)
- ANP32A (acidic nuclear phosphoprotein 32 family member A)
- ANXA11 (annexin A11)
- APOD (apolipoprotein D)
- ASRGL1 (asparaginase and isoaspartyl peptidase 1)
- ATP13A1 (ATPase 13A1)
- ATP6V0E1 (ATPase H+ transporting V0 subunit e1)
- BAP1 (BRCA1 associated deubiquitinase 1)
- BCAS3 (BCAS3 microtubule associated cell migration factor)
- BCL2L14 (BCL2 like 14)
- BCR (BCR activator of RhoGEF and GTPase)
- BRCA2 (BRCA2 DNA repair associated)
- C2CD2L (C2CD2 like)
- C2CD5 (C2 calcium dependent domain containing 5)
- CALU (calumenin)
- CASP1 (caspase 1)
- CCKAR (cholecystokinin A receptor)
- CCL18 (C-C motif chemokine ligand 18)
- CCL22 (C-C motif chemokine ligand 22)
- CCL25 (C-C motif chemokine ligand 25)
- CDH3 (cadherin 3)
- CDHR1 (cadherin related family member 1)
- CEP76 (centrosomal protein 76)
- CFH (complement factor H)
- CHN1 (chimerin 1)
- CLEC4A (C-type lectin domain family 4 member A)
- CMPK1 (cytidine/uridine monophosphate kinase 1)
- CPNE3 (copine 3)
- CRBN (cereblon)
- CYP2W1 (cytochrome P450 family 2 subfamily W member 1)
- DECR2 (2,4-dienoyl-CoA reductase 2)
- DLEC1 (DLEC1 cilia and flagella associated protein)
- DNASE2 (deoxyribonuclease 2, lysosomal)
- DPT (dermatopontin)
- DRD1 (dopamine receptor D1)
- EGFR (epidermal growth factor receptor)
- ELP3 (elongator acetyltransferase complex subunit 3)
- EPOR (erythropoietin receptor)
- ERLIN1 (ER lipid raft associated 1)
- ETV2 (ETS variant transcription factor 2)
- EXOSC4 (exosome component 4)
- FBN2 (fibrillin 2)
- FBXL12 (F-box and leucine rich repeat protein 12)
- FBXO9 (F-box protein 9)
- FOXRED2 (FAD dependent oxidoreductase domain containing 2)
- GDPD5 (glycerophosphodiester phosphodiesterase domain containing 5)
- GRID2 (glutamate ionotropic receptor delta type subunit 2)
- GRK6 (G protein-coupled receptor kinase 6)
- GTF2H3 (general transcription factor IIH subunit 3)
- GYS1 (glycogen synthase 1)
- H2BC8 (H2B clustered histone 8)
- HDC (histidine decarboxylase)
- HK1 (hexokinase 1)
- HMGA2 (high mobility group AT-hook 2)
- HSPH1 (heat shock protein family H (Hsp110) member 1)
- IGHM (immunoglobulin heavy constant mu)
- INF2 (inverted formin 2)
- MACIR (macrophage immunometabolism regulator)
- MNAT1 (MNAT1 component of CDK activating kinase)
- MVB12B (multivesicular body subunit 12B)
- MYDGF (myeloid derived growth factor)
- NPRL3 (NPR3 like, GATOR1 complex subunit)
- NSUN6 (NOP2/Sun RNA methyltransferase 6)
- PRB1 (proline rich protein BstNI subfamily 1)
- PRKAG2 (protein kinase AMP-activated non-catalytic subunit gamma 2)
- RFX1 (regulatory factor X1)
- SLC25A13 (solute carrier family 25 member 13)
- SLC27A3 (solute carrier family 27 member 3)
- SOS2 (SOS Ras/Rho guanine nucleotide exchange factor 2)
- TRIM13 (tripartite motif containing 13)
- UBQLN2 (ubiquilin 2)
- XPNPEP2 (X-prolyl aminopeptidase 2)
- ZNF839 (zinc finger protein 839)
- ZNF93 (zinc finger protein 93)
- ZNHIT1 (zinc finger HIT-type containing 1)
- ZNRF4 (zinc and ring finger 4)
- ZPBP (zona pellucida binding protein)
- ZRSR2 (zinc finger CCCH-type, RNA binding motif and serine/arginine rich 2)
- ZZEF1 (zinc finger ZZ-type and EF-hand domain containing 1)
- ZZZ3 (zinc finger ZZ-type containing 3)

Down-regulated or lower (34):
- LILRB3 (leukocyte immunoglobulin like receptor B3)
- CDK7 (cyclin dependent kinase 7)
- SPATA6 (spermatogenesis associated 6)
- SESN1 (sestrin 1)
- NRP1 (neuropilin 1)
- FN1 (fibronectin 1)
- DPP6 (dipeptidyl peptidase like 6)
- NOLC1 (nucleolar and coiled-body phosphoprotein 1)
- GNG5 (G protein subunit gamma 5)
- INHBE (inhibin subunit beta E)
- ARHGAP33 (Rho GTPase activating protein 33)
- KIAA0319L (KIAA0319 like)
- CRK (CRK proto-oncogene, adaptor protein)
- RPL39L (ribosomal protein L39 like)
- CLEC7A (C-type lectin domain containing 7A)
- ABCF1 (ATP binding cassette subfamily F member 1)
- ADA (adenosine deaminase)
- TIMM9 (translocase of inner mitochondrial membrane 9)
- IL16 (interleukin 16)
- NRIP2 (nuclear receptor interacting protein 2)
- CCHCR1 (coiled-coil alpha-helical rod protein 1)
- ST8SIA3 (ST8 alpha-N-acetyl-neuraminide alpha-2,8-sialyltransferase 3)
- ATP6V1D (ATPase H+ transporting V1 subunit D)
- NRIP3 (nuclear receptor interacting protein 3)
- EXTL3 (exostosin like glycosyltransferase 3)
- TRPV6 (transient receptor potential cation channel subfamily V member 6)
- ATG3 (autophagy related 3)
- PCMT1 (protein-L-isoaspartate (D-aspartate) O-methyltransferase)
- LPGAT1 (lysophosphatidylglycerol acyltransferase 1)
- CAMK2A (calcium/calmodulin dependent protein kinase II alpha)
- CLTB (clathrin light chain B)
- ZNF451 (zinc finger protein 451)
- EIF5A (eukaryotic translation initiation factor 5A)
- ARHGAP32 (Rho GTPase activating protein 32)
